# BRD-A43155244_-666_MCF7_24.0_h_10.0_um

Organism: Homo sapiens
Source: Harmonizome dataset LINCS L1000 CMAP Signatures of Differentially Expressed Genes for Small Molecules
Set type: small molecule perturbation
Association: gene-small molecule associations by differential expression of gene following small molecule perturbation
Measurement: gene expression by L1000 assay

Increased expression (144):
- 1060P11.3
- ADM (adrenomedullin)
- ANKRD11 (ankyrin repeat domain 11)
- ANXA1 (annexin A1)
- ATF3 (activating transcription factor 3)
- ATG12 (autophagy related 12)
- ATP1B1 (ATPase Na+/K+ transporting subunit beta 1)
- AZU1 (azurocidin 1)
- BRD2 (bromodomain containing 2)
- CA1 (carbonic anhydrase 1)
- CCL5 (C-C motif chemokine ligand 5)
- CDKN1A (cyclin dependent kinase inhibitor 1A)
- CHI3L1 (chitinase 3 like 1)
- CLC (Charcot-Leyden crystal galectin)
- COL6A2 (collagen type VI alpha 2 chain)
- CPA3 (carboxypeptidase A3)
- CXCL8 (C-X-C motif chemokine ligand 8)
- DDIT3 (DNA damage inducible transcript 3)
- DEFA4 (defensin alpha 4)
- DLX2 (distal-less homeobox 2)
- DNAJB1 (DnaJ heat shock protein family (Hsp40) member B1)
- DNAJB4 (DnaJ heat shock protein family (Hsp40) member B4)
- DNAJB9 (DnaJ heat shock protein family (Hsp40) member B9)
- DUSP1 (dual specificity phosphatase 1)
- DUSP5 (dual specificity phosphatase 5)
- EDN3 (endothelin 3)
- EGR1 (early growth response 1)
- ELANE (elastase, neutrophil expressed)
- ENC1 (ectodermal-neural cortex 1)
- EPAS1 (endothelial PAS domain protein 1)
- ETV5 (ETS variant transcription factor 5)
- FN1 (fibronectin 1)
- FOS (Fos proto-oncogene, AP-1 transcription factor subunit)
- FOSL1 (FOS like 1, AP-1 transcription factor subunit)
- FOXO1 (forkhead box O1)
- G0S2 (G0/G1 switch 2)
- GABARAPL1 (GABA type A receptor associated protein like 1)
- GADD45A (growth arrest and DNA damage inducible alpha)
- GADD45B (growth arrest and DNA damage inducible beta)
- GAGE3
- GDPD5 (glycerophosphodiester phosphodiesterase domain containing 5)
- GEM (GTP binding protein overexpressed in skeletal muscle)
- GPRC5A (G protein-coupled receptor class C group 5 member A)
- HBEGF (heparin binding EGF like growth factor)
- HECA (HECA ribonucleoprotein granule regulator)
- HLA-A (major histocompatibility complex, class I, A)
- HLA-B (major histocompatibility complex, class I, B)
- HLA-C (major histocompatibility complex, class I, C)
- HLA-DQA1 (major histocompatibility complex, class II, DQ alpha 1)
- HMOX1 (heme oxygenase 1)
- HOMER3 (homer scaffold protein 3)
- HP (haptoglobin)
- HSD17B6 (hydroxysteroid 17-beta dehydrogenase 6)
- HSP90AB1 (heat shock protein 90 alpha family class B member 1)
- HSP90B1 (heat shock protein 90 beta family member 1)
- HSPA1A (heat shock protein family A (Hsp70) member 1A)
- HSPA5 (heat shock protein family A (Hsp70) member 5)
- HSPA6 (heat shock protein family A (Hsp70) member 6)
- HSPH1 (heat shock protein family H (Hsp110) member 1)
- ID4 (inhibitor of DNA binding 4)
- IER5 (immediate early response 5)
- IFRD1 (interferon related developmental regulator 1)
- IGFBP5 (insulin like growth factor binding protein 5)
- IGL (immunoglobulin lambda locus)
- INSR (insulin receptor)
- JAG1 (jagged canonical Notch ligand 1)
- JUN (Jun proto-oncogene, AP-1 transcription factor subunit)
- KCTD5 (potassium channel tetramerization domain containing 5)
- KDM3A (lysine demethylase 3A)
- KLHL24 (kelch like family member 24)
- KLRB1 (killer cell lectin like receptor B1)
- LCK (LCK proto-oncogene, Src family tyrosine kinase)
- LCN2 (lipocalin 2)
- LGALS3 (galectin 3)
- MAFF (MAF bZIP transcription factor F)
- MAP1LC3B (microtubule associated protein 1 light chain 3 beta)
- MED17 (mediator complex subunit 17)
- MICB (MHC class I polypeptide-related sequence B)
- MIR22HG (MIR22 host gene)
- MPO (myeloperoxidase)
- MS4A3 (membrane spanning 4-domains A3)
- MYBL1 (MYB proto-oncogene like 1)
- NBPF10 (NBPF member 10)
- NCAM1 (neural cell adhesion molecule 1)
- NDRG1 (N-myc downstream regulated 1)
- NEU1 (neuraminidase 1)
- NR4A3 (nuclear receptor subfamily 4 group A member 3)
- NT5E (5'-nucleotidase ecto)
- NXF1 (nuclear RNA export factor 1)
- OLFM4 (olfactomedin 4)
- PCDH17 (protocadherin 17)
- PCK1 (phosphoenolpyruvate carboxykinase 1)
- PDGFRA (platelet derived growth factor receptor alpha)
- PEG3 (paternally expressed 3)
- PERP (p53 apoptosis effector related to PMP22)
- PLAUR (plasminogen activator, urokinase receptor)
- PLIN2 (perilipin 2)
- POPDC3 (popeye domain cAMP effector 3)
- PPP1R15A (protein phosphatase 1 regulatory subunit 15A)
- PRF1 (perforin 1)
- PRRC2C (proline rich coiled-coil 2C)
- PRTN3 (proteinase 3)
- RGS2 (regulator of G protein signaling 2)
- RIOK3 (RIO kinase 3)
- RNF128 (ring finger protein 128)
- S100A8 (S100 calcium binding protein A8)
- S100A9 (S100 calcium binding protein A9)
- S100P (S100 calcium binding protein P)
- SAT1 (spermidine/spermine N1-acetyltransferase 1)
- SATB2 (SATB homeobox 2)
- SERINC5 (serine incorporator 5)
- SERPINI1 (serpin family I member 1)
- SGK1 (serum/glucocorticoid regulated kinase 1)
- SLC2A3 (solute carrier family 2 member 3)
- SMIM7 (small integral membrane protein 7)
- SNAI2 (snail family transcriptional repressor 2)
- SOX9 (SRY-box transcription factor 9)
- SQSTM1 (sequestosome 1)
- SRGN (serglycin)
- STAR (steroidogenic acute regulatory protein)
- STC1 (stanniocalcin 1)
- STK38 (serine/threonine kinase 38)
- STX1A (syntaxin 1A)
- TBPL1 (TATA-box binding protein like 1)
- TBX3 (T-box transcription factor 3)
- TIPARP (TCDD inducible poly(ADP-ribose) polymerase)
- TMEM158 (transmembrane protein 158)
- TPM4 (tropomyosin 4)
- TPST2 (tyrosylprotein sulfotransferase 2)
- TRBC1 (T cell receptor beta constant 1)
- TRD (T cell receptor delta locus)
- TRDV3 (T cell receptor delta variable 3)
- TRIB1 (tribbles pseudokinase 1)
- TUBB2A (tubulin beta 2A class IIa)
- TUFT1 (tuftelin 1)
- TXNL4B (thioredoxin like 4B)
- TXNRD1 (thioredoxin reductase 1)
- VEGFA (vascular endothelial growth factor A)
- WNT5A (Wnt family member 5A)
- WNT5B (Wnt family member 5B)
- XIST (X inactive specific transcript)
- YPEL5 (yippee like 5)
- ZFAND5 (zinc finger AN1-type containing 5)
- ZNF331 (zinc finger protein 331)

Decreased expression (158):
ANXA7, BDH1, PARP2, OXLD1, MX2, LSM6, LRBA, NFIB, RBM47, DLD, CCNF, ESR1, MYH10, PSME1, NUP37, TIMM9, RPS4Y1, TMEM106C, CYFIP2, NHP2, SYNGR2, PRSS23, GALE, KRT7, FBP1,
H1-0, SLC37A4, PRKCD, ANK3, IRAK1, MRPS16, PRDX3, DPYSL2, MRPL23, DNAJC12, BAD, ELOVL6, DCK, GAS1, GATA3, TRIM14, KDM5D, CTSH, EIF5A, LAGE3, ANP32A, UQCR10, COA3, SUCLG2, MYCBP,
CA12, DNPH1, NIPSNAP1, B3GNT1, TOP2A, SYT1, XBP1, TSPAN31, POLE2, TFF1, IGF1R, ALCAM, RFC2, F12, CENPA, RPA3, YWHAE, ARL6IP5, SELENOW, IARS2, UBE2C, C2CD5, PFAS, MTHFD1, RFC5,
SORL1, DCXR, PLK1, POLR2I, NUP210, ARMCX6, PSCA, SLC39A6, LGALS3BP, INPP4B, NBN, CNOT7, NDUFAF3, CCNA2, GALNT6, AGR2, LYPLA1, MRPS7, PBK, BST2, NHERF1, NRIP1, ACAT1, BUB1, NUCKS1,
PSMG1, TFF3, PSMD10, MGST2, BCAS3, DLGAP5, TBC1D16, RAB4A, GINS1, MLPH, FKBP3, STRA13, SKIC8, TUSC3, SREBF1, PAFAH1B3, NPY1R, CCND1, GATD3, MINDY1, LY6E, HADH, MAD2L1, PXMP2, NAT1,
SNX17, CDC25B, PAN2, SEPTIN9, FLNB, DDB2, IMPDH2, DCPH1, TPM1, CDK4, CDC42, NDUFC1, BIRC5, PRORP, AKT1, LIG1, SPDEF, EIF1AY, SCNN1A, PIP, SCUBE2, RPS6KA1, HAUS4, DDX3Y, AKR7A2,
COMMD4, MRPL12, UGT2B28, ABLIM1, NPDC1, CDK1, TBC1D9, PPA2
